CPC014 PC3 24H-e3380-10.0
Homo sapiens, Enrichr library LINCS L1000 Chem Pert

Set type: genes differentially expressed after treatment with a drug or compound
Resource: https://clue.io/

Up-regulated or higher (47):
- DYNC1LI2 (dynein cytoplasmic 1 light intermediate chain 2)
- HTR5A (5-hydroxytryptamine receptor 5A)
- ARHGAP12 (Rho GTPase activating protein 12)
- IGF1R (insulin like growth factor 1 receptor)
- APOE (apolipoprotein E)
- NR2E3 (nuclear receptor subfamily 2 group E member 3)
- ADA (adenosine deaminase)
- ADH5 (alcohol dehydrogenase 5 (class III), chi polypeptide)
- RTN3 (reticulon 3)
- DBI (diazepam binding inhibitor, acyl-CoA binding protein)
- IL17RC (interleukin 17 receptor C)
- GRK6 (G protein-coupled receptor kinase 6)
- HNRNPA3 (heterogeneous nuclear ribonucleoprotein A3)
- ITGB1BP1 (integrin subunit beta 1 binding protein 1)
- CD40 (CD40 molecule)
- IRX4 (iroquois homeobox 4)
- VPS26C (VPS26 endosomal protein sorting factor C)
- ARHGAP26 (Rho GTPase activating protein 26)
- ATXN2L (ataxin 2 like)
- NEU2 (neuraminidase 2)
- IL27RA (interleukin 27 receptor subunit alpha)
- PTBP2 (polypyrimidine tract binding protein 2)
- PRR14 (proline rich 14)
- IMPG1 (interphotoreceptor matrix proteoglycan 1)
- L1CAM (L1 cell adhesion molecule)
- DCAF11 (DDB1 and CUL4 associated factor 11)
- KCNJ1 (potassium inwardly rectifying channel subfamily J member 1)
- HCCS (holocytochrome c synthase)
- NRTN (neurturin)
- PVR (PVR cell adhesion molecule)
- MSX1 (msh homeobox 1)
- POGLUT2 (protein O-glucosyltransferase 2)
- ATN1 (atrophin 1)
- CCDC30 (coiled-coil domain containing 30)
- ADRA2B (adrenoceptor alpha 2B)
- SIRT3 (sirtuin 3)
- H2BC8 (H2B clustered histone 8)
- SULT1E1 (sulfotransferase family 1E member 1)
- NRSN2 (neurensin 2)
- TG (thyroglobulin)
- PTPRC (protein tyrosine phosphatase receptor type C)
- KCNMA1 (potassium calcium-activated channel subfamily M alpha 1)
- XK (X-linked Kx blood group antigen, Kell and VPS13A binding protein)
- DNMT1 (DNA methyltransferase 1)
- JUN (Jun proto-oncogene, AP-1 transcription factor subunit)
- CYP2R1 (cytochrome P450 family 2 subfamily R member 1)
- ZC3H7B (zinc finger CCCH-type containing 7B)

Down-regulated or lower (57):
- ABCA5 (ATP binding cassette subfamily A member 5)
- ACSBG1 (acyl-CoA synthetase bubblegum family member 1)
- ADH1B (alcohol dehydrogenase 1B (class I), beta polypeptide)
- ADRB2 (adrenoceptor beta 2)
- AMZ2 (archaelysin family metallopeptidase 2)
- AP1M2 (adaptor related protein complex 1 subunit mu 2)
- ARHGAP25 (Rho GTPase activating protein 25)
- ARID5A (AT-rich interaction domain 5A)
- ARPC2 (actin related protein 2/3 complex subunit 2)
- ARPP19 (cAMP regulated phosphoprotein 19)
- ASS1 (argininosuccinate synthase 1)
- ATP6V0A2 (ATPase H+ transporting V0 subunit a2)
- ATXN7L1 (ataxin 7 like 1)
- AURKA (aurora kinase A)
- BATF (basic leucine zipper ATF-like transcription factor)
- BCAT1 (branched chain amino acid transaminase 1)
- BCL2L1 (BCL2 like 1)
- BMP1 (bone morphogenetic protein 1)
- BTC (betacellulin)
- BTD (biotinidase)
- CCDC81 (coiled-coil domain containing 81)
- CCHCR1 (coiled-coil alpha-helical rod protein 1)
- CDK5RAP3 (CDK5 regulatory subunit associated protein 3)
- CHKA (choline kinase alpha)
- CLUL1 (clusterin like 1)
- CNTNAP1 (contactin associated protein 1)
- CREB3L1 (cAMP responsive element binding protein 3 like 1)
- DAXX (death domain associated protein)
- DCP1A (decapping mRNA 1A)
- DENR (density regulated re-initiation and release factor)
- DICER1 (dicer 1, ribonuclease III)
- DSG2 (desmoglein 2)
- EEF1D (eukaryotic translation elongation factor 1 delta)
- EML3 (EMAP like 3)
- ERBB2 (erb-b2 receptor tyrosine kinase 2)
- ESRRA (estrogen related receptor alpha)
- ESS2 (ess-2 spliceosome associated protein)
- FBN1 (fibrillin 1)
- GATA3 (GATA binding protein 3)
- IFNA2 (interferon alpha 2)
- LHX1 (LIM homeobox 1)
- LINC00574 (long independently transcribed non-coding RNA 574)
- PIN1 (peptidylprolyl cis/trans isomerase, NIMA-interacting 1)
- PRKACA (protein kinase cAMP-activated catalytic subunit alpha)
- QTMAN (queuosine-tRNA mannosyltransferase)
- RAB11B (RAB11B, member RAS oncogene family)
- RAB15 (RAB15, member RAS oncogene family)
- SATB1 (SATB homeobox 1)
- SINHCAF (SIN3-HDAC complex associated factor)
- STXBP2 (syntaxin binding protein 2)
- TATDN2 (TatD DNase domain containing 2)
- TBP (TATA-box binding protein)
- TERF2IP (TERF2 interacting protein)
- TIMM17B (translocase of inner mitochondrial membrane 17B)
- TRIB1 (tribbles pseudokinase 1)
- UBE3B (ubiquitin protein ligase E3B)
- YJU2 (YJU2 splicing factor homolog)
